Silenced gene: FOXS1
Species: Homo sapiens
Database: CM4AI KOLF21J CRISPRi Gene Perturbation Atlas, Harmonizome

Up-regulated genes (256):
DSG1, OR52N5, GNRHR, SCN3B, TAPBPL, TDRD9, NOS2, ESAM, CXorf65, GMNN, IRX1, C2CD3, TGM6, EIF2AK2, FXYD4, SERPIND1, ZNF534, NLRP14, CA6, COPZ2, ROPN1, GLI4, PRSS48, LHX5, SLC25A43,
NRSN2, FBXO39, GOLGA8K, C19orf67, OR10AG1, HBA1, RUFY4, SEC22B, SETSIP, OR2B6, C2CD2, SDR16C5, PADI1, SHOX, PLAT, EVPLL, H4C14, LST1, SHISA7, GJA3, MBOAT7, PENK, SGF29, COIL, ASPA,
GGT6, RSAD2, SETD6, NXPH4, MCHR1, FBXO40, KLLN, PSMA8, TUBA4B, LRRN3, ANKRD34A, CLCNKA, GABRA1, USP26, EZHIP, ZIC4, UNC45A, ZNF219, FHL2, PLPP4, GREM1, SPHK1, APOL3, GDF10, ETV3L,
ABRAXAS2, H2AC1, ERLN, EPB42, MLLT10, DEFB131B, TMC3, IL31RA, CTXND1, PKD2L1, CXCL8, SLC44A1, OCM2, CREB3L3, CNTN5, FSAF1, SLC2A5, COXFA4L2, BAG6, FASN, IL17REL, TSPYL2, CEL, TUBB8, CCDC187,
WDR74, NXF3, BTLA, DYDC1, LOXHD1, MAPK8IP1, OTUD6A, DNAJA1, DCST2, LPIN1, F7, CIMIP4, REX1BD, KCNJ16, ZCCHC12, CD93, CLEC4D, CFHR3, SYNGR4, GDPD3, GPR132, RYR2, VPS29, CPLX4, LOC112694756,
MGP, H2BK1, FBXL16, CPNE4, CLBA1, CD274, WDR1, RPL22L1, SYCE3, BLNK, GPR150, CLDN2, WNT7A, ELFN2, PCDHA3, ATP1B1, MAML1, FADS6, LCN12, PITX1, MAFA, ANGPTL5, TBC1D5, NT5DC4, PDE1B,
TNR, ANKRD30B, TSPAN17, SERPINA9, ENTPD8, THBD, PLA2G2A, PDLIM1, BHLHE22, PRG2, TDRD10, ICAM2, ACSM3, RSPO3, CIMIP6, TF, IL16, VTCN1, ACKR2, KLHL22, CCR3, AKNAD1, UROC1, CLXN, CSNK2A3,
NEU4, NEGR1, DRC5, SMKR1, ST6GALNAC2, ODAD1, C6orf118, CPNE3, TRIM15, APC, CTXND2, FAM228A, FOXA2, TRIM60, PCDHA12, MAGIX, ELOA, DEFB108B, PRRX1, C9orf152, NSG2, RFPL2, XTBD1, C1orf105, NPFF,
LAMP5, WDR64, DNAAF1, INPP5J, CXCL16, GRM6, CYP26B1, EIF4E, SLC13A2, ASCL2, PTCRA, PRELP, ROR2, RGS22, ETNK2, GALNT15, PLA2G2E, COMP, KCNF1, WFDC8, ACKR1, OR2T8, TMEM89, HRH1, ATP6V1B1,
SLC51B, SPX, PXT1, CHRDL2, ISL1, NEUROD2, GRXCR2, BTNL2, VPS39, RTN4RL1, SSTR5, NIM1K, MYO1A, SERPINA10, FARP1, LTB4R2, ELSPBP1, TUBB8B, CAPN14, CIB3, ADH7, CLRN2, KHDC1L, CRH, MPP4,
TMEM254, TMEM39A, DEFB106B, GPR6, TERT, ORM2
